Gene set: MGS345 Human adult female vast lat old v young GSE25941
Species: Homo sapiens
Database: Enrichr library SysMyo Muscle Gene Sets
Study: GSE25941
Set type: genes differentially expressed in disease samples or models against controls
Resource: http://sys-myo.rhcloud.com/

Up-regulated or higher (146):
- IL15 (interleukin 15)
- S100A2 (S100 calcium binding protein A2)
- ARHGAP36 (Rho GTPase activating protein 36)
- PRRX1 (paired related homeobox 1)
- NOP58 (NOP58 ribonucleoprotein)
- RP5-942I16.1
- ADIPOQ (adiponectin, C1Q and collagen domain containing)
- RP11-140I16.3
- NEFM (neurofilament medium chain)
- DPT (dermatopontin)
- PLAG1 (PLAG1 zinc finger)
- LMO3 (LIM domain only 3)
- ZNF426 (zinc finger protein 426)
- SERTAD2 (SERTA domain containing 2)
- FGFBP2 (fibroblast growth factor binding protein 2)
- FANCE (FA complementation group E)
- DNAJC5B (DnaJ heat shock protein family (Hsp40) member C5 beta)
- OCIAD2 (OCIA domain containing 2)
- XPO4 (exportin 4)
- LEP (leptin)
- CTC-543D15.8
- DSE (dermatan sulfate epimerase)
- SNAP91 (synaptosome associated protein 91)
- SACK1B (scaffolding CK1 anchoring protein B)
- RADX (RPA1 related single stranded DNA binding protein, X-linked)
- RN7SKP150 (RN7SK pseudogene 150)
- ZBED8 (zinc finger BED-type containing 8)
- PDGFD (platelet derived growth factor D)
- C1orf105 (chromosome 1 open reading frame 105)
- RP11-700N1.1
- KLF5 (KLF transcription factor 5)
- RP11-693N9.2
- SMARCD2 (SWI/SNF related BAF chromatin remodeling complex subunit D2)
- MYL12A (myosin light chain 12A)
- PIK3AP1 (phosphoinositide-3-kinase adaptor protein 1)
- ZNF550 (zinc finger protein 550)
- ZNF367 (zinc finger protein 367)
- ADH1B (alcohol dehydrogenase 1B (class I), beta polypeptide)
- KRTAP19-3 (keratin associated protein 19-3)
- CKS2 (CDC28 protein kinase regulatory subunit 2)
- COL8A1 (collagen type VIII alpha 1 chain)
- MYL6B (myosin light chain 6B)
- CDKN2B (cyclin dependent kinase inhibitor 2B)
- SRSF10 (serine and arginine rich splicing factor 10)
- ZNF117 (zinc finger protein 117)
- GABRB2 (gamma-aminobutyric acid type A receptor subunit beta2)
- RP11-440I14.2
- GAS6-AS1 (GAS6 antisense RNA 1)
- GYG2 (glycogenin 2)
- OSGIN2 (oxidative stress induced growth inhibitor family member 2)
- ADAMTSL4 (ADAMTS like 4)
- HSPB6 (heat shock protein family B (small) member 6)
- ZNF329 (zinc finger protein 329)
- CIDEC (cell death inducing DFFA like effector c)
- DIP2B (DIP2 acetate--CoA ligase B (putative))
- TAC3 (tachykinin precursor 3)
- PNMA8A (PNMA family member 8A)
- RP11-309L24.4
- ACTC1 (actin alpha cardiac muscle 1)
- AZGP1 (alpha-2-glycoprotein 1, zinc-binding)
- OXCT1 (3-oxoacid CoA-transferase 1)
- EGLN3 (egl-9 family hypoxia inducible factor 3)
- MIR9-2HG (MIR9-2 host gene)
- IGSF9B (immunoglobulin superfamily member 9B)
- GCNT2 (glucosaminyl (N-acetyl) transferase 2 (I blood group))
- DCLK1 (doublecortin like kinase 1)
- SKAP2 (src kinase associated phosphoprotein 2)
- MGST1 (microsomal glutathione S-transferase 1)
- GREB1L (GREB1 like retinoic acid receptor coactivator)
- RP3-523K23.2
- LINC01563 (long independently transcribed non-coding RNA 1563)
- MYOZ2 (myozenin 2)
- EFCAB7 (EF-hand calcium binding domain 7)
- PXDNL (peroxidasin like)
- ZNF562 (zinc finger protein 562)
- SLC15A2 (solute carrier family 15 member 2)
- LYVE1 (lymphatic vessel endothelial hyaluronan receptor 1)
- NAP1L2 (nucleosome assembly protein 1 like 2)
- HPGD (15-hydroxyprostaglandin dehydrogenase)
- C19orf18 (chromosome 19 open reading frame 18)
- SELENOM (selenoprotein M)
- ADI1 (acireductone dioxygenase 1)
- COL21A1 (collagen type XXI alpha 1 chain)
- PKD2L2 (polycystin 2 like 2, transient receptor potential cation channel)
- IGF2 (insulin like growth factor 2)
- ARMCX4 (armadillo repeat containing X-linked 4)
- ADM (adrenomedullin)
- SYNPO2 (synaptopodin 2)
- TMEM176B (transmembrane protein 176B)
- TCEAL7 (transcription elongation factor A like 7)
- RP11-92G12.3
- RP11-45K10.2
- RBPJ (recombination signal binding protein for immunoglobulin kappa J region)
- NOTCH2 (notch receptor 2)
- STK24-AS1 (STK24 antisense RNA 1)
- RIMOC1 (RAB7A interacting MON1-CCZ1 complex subunit 1)
- PLAC8 (placenta associated 8)
- RP5-1092A3.4
- SPATA18 (spermatogenesis associated 18)
- AIG1 (androgen induced 1)
- CLDN20 (claudin 20)
- CD160 (CD160 molecule)
- UNC13C (unc-13 homolog C)
- MRC1 (mannose receptor C-type 1)
- COL4A6 (collagen type IV alpha 6 chain)
- ODAPH (odontogenesis associated phosphoprotein)
- PRR32 (proline rich 32)
- EMB (embigin)
- GABPB2 (GA binding protein transcription factor subunit beta 2)
- ATP1B4 (ATPase Na+/K+ transporting family member beta 4)
- RP11-386M24.6
- SEPTIN11 (septin 11)
- GALNT17 (polypeptide N-acetylgalactosaminyltransferase 17)
- MAGED2 (MAGE family member D2)
- TNNT1 (troponin T1, slow skeletal type)
- LUM (lumican)
- ESYT2 (extended synaptotagmin 2)
- C12orf75 (chromosome 12 open reading frame 75)
- KCNJ16 (potassium inwardly rectifying channel subfamily J member 16)
- INPP5B (inositol polyphosphate-5-phosphatase B)
- USP54 (ubiquitin specific peptidase 54)
- DCLRE1A (DNA cross-link repair 1A)
- RAB23 (RAB23, member RAS oncogene family)
- PSMA8 (proteasome 20S subunit alpha 8)
- SLC16A6 (solute carrier family 16 member 6)
- TMEM176A (transmembrane protein 176A)
- DNAJC9-AS1 (DNAJC9 and MRPS16 antisense RNA 1)
- CDKN1A (cyclin dependent kinase inhibitor 1A)
- GDAP1 (ganglioside induced differentiation associated protein 1)
- CYBRD1 (cytochrome b reductase 1)
- PSD2 (pleckstrin and Sec7 domain containing 2)
- CCN5 (cellular communication network factor 5)
- PCDH9 (protocadherin 9)
- COL4A5 (collagen type IV alpha 5 chain)
- LINC00930 (long independently transcribed non-coding RNA 930)
- ISLR (immunoglobulin superfamily containing leucine rich repeat)
- LPIN2 (lipin 2)
- PLIN1 (perilipin 1)
- FEZ2 (fasciculation and elongation protein zeta 2)
- DDB2 (damage specific DNA binding protein 2)
- DERL1 (derlin 1)
- ECM1 (extracellular matrix protein 1)
- LGI1 (leucine rich glioma inactivated 1)
- CPS1 (carbamoyl-phosphate synthase 1)
- BEX2 (brain expressed X-linked 2)
- FAM221A (family with sequence similarity 221 member A)
